CRCGN011_HEPG2_24H:G18
Homo sapiens, Harmonizome dataset Carcinogenome Chemical Perturbation Carcinogenicity Signatures

withaferin-a 0.62 um perturbation at 24 h in HEPG2 (Carcinogenome)

Set type: small molecule perturbation
Association: gene-small molecule perturbation associations by differential expression of gene following small molecule perturbation
Measurement: gene expression by L1000 assay

Increased expression (97):
SNAP25 HMOX1 HSPA1A TXNRD1 FOSL1 ABHD4 NR3C1 E2F2 MLLT11 NOSIP DNAJB2 KLHL21 TLR4 UGDH LCN2 DHX29 SQSTM1 MCOLN1 AKT1 KEAP1 NOL3 SGCB DYRK3 DDX10 TREM1
DCUN1D4 TATDN2 FASTKD5 BIRC2 ABCB6 CDPF1 SNX7 C5 CBR1 YTHDF1 JADE2 TERF2IP RPS6KA1 TPD52L2 LSG1 GTF2E2 LSM6 FPGS ASCC3 NQO2 MRGBP BTK KDM3A SERPINB8 EPPK1
NEFL JMJD6 MMP1 CCNF ALAS1 MUC7 CCDC92 LPO EPB41L3 MAGEA4 DNTTIP2 TTBK2 ANKRD12 SLC22A4 RPAP2 CPSF4 CTNNAL1 TMEM109 CTSL SUSD5 GSR PRH1 EMC3 EPHA3 AIM2
PCDHB16 BLM NRXN1 IKZF1 H2BC12 OTUD3 CNPY3 HAL GLRB ATP6V0B MDN1 SMR3B NOX4 PHKA1 GRIA1 HSPA1B NEFM PMM2 GABARAPL1 DRAM1 MVP SH3GL2

Decreased expression (87):
PECR, CCNB2, COG2, IARS2, LDHD, DSG2, TUBB6, ST6GALNAC2, FGFR4, CDKN1B, PCCB, ADI1, PGM1, FIS1, CDC20, ABL1, TIMM9, RHEB, OXA1L, INTS3, PKIG, B4GAT1, TRAPPC3, GNAS, ACTR1B,
STAMBP, TRIM13, TCEAL4, HMGCR, PTPRK, TSPAN4, MAP4K4, HMGCS1, CDK5, IGFBP2, PSRC1, RNF167, C2CD5, AGL, CEACAM7, TMED10, PEG10, HADH, F7, TOP2A, KLHDC2, DDX3Y, HERPUD1, DCK, PDE9A,
NPDC1, PRR5L, ITGB1BP1, RPS5, FDFT1, HMGA2, NUCKS1, CD74, MIS12, DNALI1, HMG20B, TRMT61B, FASTK, IPO13, PPCS, NIT1, MTMR4, NFKBIA, DYNC2I1, NPY1R, PIMREG, PDZRN3, TRAP1, NRTN, CRYL1,
PNKP, DDB2, ETFB, NOP53, NNT, PAFAH1B3, PDHB, TTLL3, MDH1, NT5DC2, TSC22D1, IGF2
